Gene set: 9hr penicillamine
Species: Rattus norvegicus
Database: Enrichr library TG GATES 2020
Set type: genes differentially expressed in rat or human cells and tissues after a compound
Resource: https://toxico.nibiohn.go.jp/english/

Genes (111):
- Acly (ATP citrate lyase)
- Actc1 (actin, alpha, cardiac muscle 1)
- Aen (apoptosis enhancing nuclease)
- Afg2b (AAA ATPase AFG2B)
- Alox15 (arachidonate 15-lipoxygenase)
- Arid5b (AT-rich interaction domain 5B)
- Bbs4 (Bardet-Biedl syndrome 4)
- Bbs5 (Bardet-Biedl syndrome 5)
- Bhlhe40 (basic helix-loop-helix family, member e40)
- Bmyc (brain expressed myelocytomatosis oncogene)
- C10h5orf15 (similar to human chromosome 5 open reading frame 15)
- Ca14 (carbonic anhydrase 14)
- Cachd1 (cache domain containing 1)
- Ccnb2 (cyclin B2)
- Cd24 (CD24 molecule)
- Cd5l (Cd5 molecule-like)
- Cdc25b (cell division cycle 25B)
- Cdca5l1 (cell division cycle associated 5 like 1)
- Cdca7 (cell division cycle associated 7)
- Cnbp (CCHC-type zinc finger, nucleic acid binding protein)
- Csrp1 (cysteine and glycine-rich protein 1)
- Cyp3a9 (cytochrome P450, family 3, subfamily a, polypeptide 9)
- Cyp4a8 (cytochrome P450, family 4, subfamily a, polypeptide 8)
- Dbn1 (drebrin 1)
- Dnaja3 (DnaJ heat shock protein family (Hsp40) member A3)
- Egr2 (early growth response 2)
- Elovl6 (ELOVL fatty acid elongase 6)
- Emp1 (epithelial membrane protein 1)
- Fasn (fatty acid synthase)
- Fcmr (Fc mu receptor)
- Fmo5 (flavin containing dimethylaniline monoxygenase 5)
- Fxyd5 (FXYD domain-containing ion transport regulator 5)
- Gatm (glycine amidinotransferase)
- H2-q7-ps1 (histocompatibility 2, Q region locus 7 like, pseudogene 1)
- Hamp (hepcidin antimicrobial peptide)
- Hes1 (hes family bHLH transcription factor 1)
- Hyou1 (hypoxia up-regulated 1)
- Ift81 (intraflagellar transport 81)
- Igfbp1 (insulin-like growth factor binding protein 1)
- Il13ra2 (interleukin 13 receptor subunit alpha 2)
- Il18 (interleukin 18)
- Il7r (interleukin 7 receptor)
- Irf2bp2 (interferon regulatory factor 2 binding protein 2)
- Itga8 (integrin subunit alpha 8)
- Itgb3bp (integrin subunit beta 3 binding protein)
- Kdelr3 (KDEL endoplasmic reticulum protein retention receptor 3)
- Lgals1 (galectin 1)
- LOC102550246 (uncharacterized LOC102550246)
- LOC103690347 (uncharacterized LOC103690347)
- Maff (MAF bZIP transcription factor F)
- Maged1 (MAGE family member D1)
- Maged2 (MAGE family member D2)
- Map2k6 (mitogen-activated protein kinase kinase 6)
- Mcm5 (minichromosome maintenance complex component 5)
- Mdp1 (magnesium-dependent phosphatase 1)
- Mest (mesoderm specific transcript)
- Mrnip (MRN complex interacting protein)
- Msl3l2 (male-specific lethal 3-like 2)
- Mt2 (metallothionein 2)
- Mterf2 (mitochondrial transcription termination factor 2)
- Mybl1 (MYB proto-oncogene like 1)
- Nmi (N-myc (and STAT) interactor)
- Odad4 (outer dynein arm docking complex subunit 4)
- Otub2 (OTU deubiquitinase, ubiquitin aldehyde binding 2)
- Pamr1 (peptidase domain containing associated with muscle regeneration 1)
- Pcp4l1 (Purkinje cell protein 4-like 1)
- Pdgfa (platelet derived growth factor subunit A)
- Pdzrn3 (PDZ domain containing RING finger 3)
- Pex11a (peroxisomal biogenesis factor 11 alpha)
- Phf20l1 (PHD finger protein 20-like 1)
- Pigm (phosphatidylinositol glycan anchor biosynthesis, class M)
- Pnpla3 (patatin like domain 3, 1-acylglycerol-3-phosphate O-acyltransferase)
- Proser3 (proline and serine rich 3)
- Prr12 (proline rich 12)
- Ptprm (protein tyrosine phosphatase, receptor type, M)
- RT1-CE16 (RT1 class I, locus CE16)
- RT1-CE5 (RT1 class I, locus CE5)
- RT1-N3 (RT1 class Ib, locus N3)
- S100a10 (S100 calcium binding protein A10)
- Sbf1 (SET binding factor 1)
- Selenow (selenoprotein W)
- Shcbp1 (SHC binding and spindle associated 1)
- Siglecf (sialic acid binding Ig-like lectin F)
- Slc25a23 (solute carrier family 25 member 23)
- Slc30a1 (solute carrier family 30 member 1)
- Slc39a10 (solute carrier family 39 member 10)
- Slc39a4 (solute carrier family 39 member 4)
- SMS-PS
- Snx11 (sorting nexin 11)
- Sox17 (SRY-box transcription factor 17)
- Steap3 (STEAP3 metalloreductase)
- Syf2 (SYF2 pre-mRNA-splicing factor)
- Syne1 (spectrin repeat containing nuclear envelope protein 1)
- Tagln (transgelin)
- Tbc1d9 (TBC1 domain family member 9)
- Tbl1x (transducin (beta)-like 1 X-linked)
- Tfpt (TCF3 fusion partner)
- Tmed3 (transmembrane p24 trafficking protein 3)
- Tom1l2 (target of myb1 like 2 membrane trafficking protein)
- Tpcn2 (two pore segment channel 2)
- Tpm2 (tropomyosin 2)
- Trib3 (tribbles pseudokinase 3)
- Tsku (tsukushi, small leucine rich proteoglycan)
- Tspan6 (tetraspanin 6)
- Ubd (ubiquitin like modifier D)
- Urad (ureidoimidazoline (2-oxo-4-hydroxy-4-carboxy-5-) decarboxylase)
- Usp46 (ubiquitin specific peptidase 46)
- Vps33a (VPS33A core subunit of CORVET and HOPS complexes)
- Zfand1 (zinc finger AN1-type containing 1)
- Zfp367 (zinc finger protein 367)
- Zfp496 (zinc finger protein 496)
